# CPC011 VCAP 6H-levonorgestrel-10.0

Organism: Homo sapiens
Source: Enrichr library LINCS L1000 Chem Pert
Set type: genes differentially expressed after treatment with a drug or compound
Resource: https://clue.io/

Up-regulated or higher (53):
ABI2, ABL1, AHSP, AMDHD2, APBA1, APBB2, ARFIP1, ARHGAP35, ARHGEF3, ARID5B, ASB8, ASMT, ATAD2, ATF7IP, ATP11B, ATP2A3, ATP2B1, BRD3OS, BTD, CAV1, CHRNA9, COPE, COX7A2, COX7B, CRCT1,
DDIT4, DIAPH2-AS1, DYNLL1, EHD2, EPS15, EZH1, FRZB, GPD2, GPR161, GSDME, HLA-F-AS1, HLF, ICAM1, KLF15, LSM14A, MARS1, PPARG, PRB1, PTGES, PTK2B, PTPN12, RASGRF1, SIRT3, SORBS3, SOX4,
TRAPPC11, TRAPPC6A, UTP25

Down-regulated or lower (37):
ACTB, AKAP13, AKT1, ALDH6A1, AP1S1, ATP6V0C, C2orf68, CDKN2D, CTNNA1, DDX17, DOCK9, DUSP3, EPB41L1, FEZ2, GYG2, HNRNPL, IFRD1, INPP5B, KANSL1L, LHX1, LIMK2, NOC2L, NUDT7, PLCB3, PLEKHH3,
PPP2R5D, PSMG1, SLC25A46, SMNDC1, VARS1, WASHC3, ZNF148, ZNF783, ZNF79, ZNHIT2, ZNHIT3, ZNHIT6
